# LJP006 HS578T 24H-saracatinib-10

Organism: Homo sapiens
Source: Enrichr library LINCS L1000 Chem Pert
Set type: genes differentially expressed after treatment with a drug or compound
Resource: https://clue.io/

Up-regulated or higher (137):
- ACAT2 (acetyl-CoA acetyltransferase 2)
- ADIRF (adipogenesis regulatory factor)
- AHNAK2 (AHNAK nucleoprotein 2)
- AKR1C1 (aldo-keto reductase family 1 member C1)
- AKR1C3 (aldo-keto reductase family 1 member C3)
- ALDH3A2 (aldehyde dehydrogenase 3 family member A2)
- ANGPTL2 (angiopoietin like 2)
- ANKRD36B (ankyrin repeat domain 36B)
- ANXA4 (annexin A4)
- ARHGEF3 (Rho guanine nucleotide exchange factor 3)
- ARL4C (ARF like GTPase 4C)
- ARMCX1 (armadillo repeat containing X-linked 1)
- ASS1 (argininosuccinate synthase 1)
- BCL6 (BCL6 transcription repressor)
- C14orf132 (chromosome 14 open reading frame 132)
- C1R (complement C1r)
- C1RL (complement C1r subcomponent like)
- CA11 (carbonic anhydrase 11 (inactive))
- CAMLG (calcium modulating ligand)
- CCN5 (cellular communication network factor 5)
- CCNG2 (cyclin G2)
- CD14 (CD14 molecule)
- CD46 (CD46 molecule)
- CDC25B (cell division cycle 25B)
- CEBPD (CCAAT enhancer binding protein delta)
- CFB (complement factor B)
- CHI3L1 (chitinase 3 like 1)
- CITED2 (Cbp/p300 interacting transactivator with ED-rich tail 2)
- CLU (clusterin)
- CTBP2 (C-terminal binding protein 2)
- CTSK (cathepsin K)
- CUTA (cutA divalent cation tolerance homolog)
- CYP51A1 (cytochrome P450 family 51 subfamily A member 1)
- DCLK1 (doublecortin like kinase 1)
- DHCR7 (7-dehydrocholesterol reductase)
- DPP4 (dipeptidyl peptidase 4)
- EBP (EBP cholestenol delta-isomerase)
- ENPP2 (ectonucleotide pyrophosphatase/phosphodiesterase 2)
- EPHX1 (epoxide hydrolase 1)
- F12 (coagulation factor XII)
- F13A1 (coagulation factor XIII A chain)
- FADS1 (fatty acid desaturase 1)
- FADS2 (fatty acid desaturase 2)
- FAM8A1 (family with sequence similarity 8 member A1)
- FDFT1 (farnesyl-diphosphate farnesyltransferase 1)
- FDPS (farnesyl diphosphate synthase)
- FGFR2 (fibroblast growth factor receptor 2)
- FOXO4 (forkhead box O4)
- FXYD2 (FXYD domain containing ion transport regulator 2)
- FZD5 (frizzled class receptor 5)
- GLUL (glutamate-ammonia ligase)
- GPNMB (glycoprotein nmb)
- GPX3 (glutathione peroxidase 3)
- GUCY1A1 (guanylate cyclase 1 soluble subunit alpha 1)
- GULP1 (GULP PTB domain containing engulfment adaptor 1)
- H2AC6 (H2A clustered histone 6)
- H2BC5 (H2B clustered histone 5)
- HAL (histidine ammonia-lyase)
- HBP1 (HMG-box transcription factor 1)
- HGF (hepatocyte growth factor)
- HMGCR (3-hydroxy-3-methylglutaryl-CoA reductase)
- HMGCS1 (3-hydroxy-3-methylglutaryl-CoA synthase 1)
- HPGD (15-hydroxyprostaglandin dehydrogenase)
- HSD17B7 (hydroxysteroid 17-beta dehydrogenase 7)
- IDI1 (isopentenyl-diphosphate delta isomerase 1)
- IFITM1 (interferon induced transmembrane protein 1)
- IMPA2 (inositol monophosphatase 2)
- INSIG1 (insulin induced gene 1)
- KLHL21 (kelch like family member 21)
- KLHL24 (kelch like family member 24)
- LAMP2 (lysosome associated membrane protein 2)
- LDLR (low density lipoprotein receptor)
- LGR4 (leucine rich repeat containing G protein-coupled receptor 4)
- LPAR6 (lysophosphatidic acid receptor 6)
- LPIN1 (lipin 1)
- LSS (lanosterol synthase)
- LST1 (leukocyte specific transcript 1)
- LY6E (lymphocyte antigen 6 family member E)
- MAF (MAF bZIP transcription factor)
- MAFB (MAF bZIP transcription factor B)
- MAGED1 (MAGE family member D1)
- MAN1A1 (mannosidase alpha class 1A member 1)
- MBP (myelin basic protein)
- MNDA (myeloid cell nuclear differentiation antigen)
- MPO (myeloperoxidase)
- MSMO1 (methylsterol monooxygenase 1)
- MTSS1 (MTSS I-BAR domain containing 1)
- N4BP2L1 (NEDD4 binding protein 2 like 1)
- NAMPT (nicotinamide phosphoribosyltransferase)
- NDRG1 (N-myc downstream regulated 1)
- NEU1 (neuraminidase 1)
- NFIL3 (nuclear factor, interleukin 3 regulated)
- NPIPB3 (nuclear pore complex interacting protein family member B3)
- ORAI3 (ORAI calcium release-activated calcium modulator 3)
- PCP4 (Purkinje cell protein 4)
- POLG2 (DNA polymerase gamma 2, accessory subunit)
- POLR1D (RNA polymerase I and III subunit D)
- PPL (periplakin)
- PRUNE2 (prune homolog 2 with BCH domain)
- PTGDS (prostaglandin D2 synthase)
- RAP2A (RAP2A, member of RAS oncogene family)
- RNF44 (ring finger protein 44)
- S100A8 (S100 calcium binding protein A8)
- S100A9 (S100 calcium binding protein A9)
- SC5D (sterol-C5-desaturase)
- SCAMP1 (secretory carrier membrane protein 1)
- SCD (stearoyl-CoA desaturase)
- SCPEP1 (serine carboxypeptidase 1)
- SDCBP (syndecan binding protein)
- SELENOP (selenoprotein P)
- SEMA4C (semaphorin 4C)
- SLC25A36 (solute carrier family 25 member 36)
- SLC2A3 (solute carrier family 2 member 3)
- SLC5A3 (solute carrier family 5 member 3)
- SLCO4C1 (solute carrier organic anion transporter family member 4C1)
- SOD2 (superoxide dismutase 2)
- SOX4 (SRY-box transcription factor 4)
- SP110 (SP110 nuclear body protein)
- SPON2 (spondin 2)
- SQLE (squalene epoxidase)
- SULT1C2 (sulfotransferase family 1C member 2)
- SYNE3 (spectrin repeat containing nuclear envelope family member 3)
- TFAP2A (transcription factor AP-2 alpha)
- TFPI (tissue factor pathway inhibitor)
- TKT (transketolase)
- TMEM97 (transmembrane protein 97)
- TPP1 (tripeptidyl peptidase 1)
- TSC22D3 (TSC22 domain family member 3)
- VAT1 (vesicle amine transport 1)
- VCAN (versican)
- WSB1 (WD repeat and SOCS box containing 1)
- XIST (X inactive specific transcript)
- YPEL5 (yippee like 5)
- ZNF277 (zinc finger protein 277)
- ZNF292 (zinc finger protein 292)
- ZNF395 (zinc finger protein 395)
- ZNF91 (zinc finger protein 91)

Down-regulated or lower (97):
DKK1, TYMS, ID2, SLPI, ACTC1, ENG, ELAVL1, PRKCH, THBS1, LMCD1, INHBA, ATP1B1, CCL2, IER3, GLIPR1, CREB3L1, IFRD2, TGM2, ID3, LIG1, TPM1, RRM2, DCK, SEC22B, DTL,
MYO10, GNA11, TUBG1, NUSAP1, ELN, COL5A1, NES, CRISP3, YRDC, CDC45, MALL, GARRE1, COL4A2, CCNE2, WNT5A, CDC25A, PBK, CNN3, SLC1A4, HES1, ZWINT, CTPS1, F3, DLC1, TAGLN,
CXCL8, RAD51, LRRC59, FILIP1L, GPRC5A, SERPINE1, PCNA, NEDD9, CENPU, LEF1, TMEM123, KRT7, TNFAIP3, DDX3Y, PLOD2, MYBL1, RCAN1, CCN1, PLAC8, FHL2, MARCKS, MCM10, CKAP4, SLC16A3, TNC,
CCND1, MARCKSL1, CDC6, EIF5A, TNFRSF12A, MAFF, TBX3, LAMP5, PEX11A, ARHGDIB, ID1, CCN2, MYCBP, FOSL1, AKAP12, SRGN, EPHA2, RGS4, POLE2, GADD45B, CRIM1, CDH2
